Gene set: CPC009 VCAP 24H-BRD-A94570195-10.0
Species: Homo sapiens
Database: Enrichr library LINCS L1000 Chem Pert
Set type: genes differentially expressed after treatment with a drug or compound
Resource: https://clue.io/

Up-regulated or higher (24):
- AASS (aminoadipate-semialdehyde synthase)
- API5 (apoptosis inhibitor 5)
- ATP6V0E1 (ATPase H+ transporting V0 subunit e1)
- BEX4 (brain expressed X-linked 4)
- CCKBR (cholecystokinin B receptor)
- CEND1 (cell cycle exit and neuronal differentiation 1)
- CEP97 (centrosomal protein 97)
- CLEC4A (C-type lectin domain family 4 member A)
- COL19A1 (collagen type XIX alpha 1 chain)
- CRY2 (cryptochrome circadian regulator 2)
- CRYZ (crystallin zeta)
- CYP2C9 (cytochrome P450 family 2 subfamily C member 9)
- DDB2 (damage specific DNA binding protein 2)
- DOCK6 (dedicator of cytokinesis 6)
- ERC2-IT1 (ERC2 intronic transcript 1)
- F7 (coagulation factor VII)
- KNG1 (kininogen 1)
- MYDGF (myeloid derived growth factor)
- PAGR1 (PAXIP1 associated glutamate rich protein 1)
- PMM2 (phosphomannomutase 2)
- PRKAR1B (protein kinase cAMP-dependent type I regulatory subunit beta)
- TGM2 (transglutaminase 2)
- TM9SF1 (transmembrane 9 superfamily member 1)
- ZNF232 (zinc finger protein 232)

Down-regulated or lower (30):
- EHD1 (EH domain containing 1)
- ME2 (malic enzyme 2)
- TENT4A (terminal nucleotidyltransferase 4A)
- INTS3 (integrator complex subunit 3)
- P4HA2 (prolyl 4-hydroxylase subunit alpha 2)
- ITGA2B (integrin subunit alpha 2b)
- AOX1 (aldehyde oxidase 1)
- ABHD2 (abhydrolase domain containing 2, acylglycerol lipase)
- ALMS1 (ALMS1 centrosome and basal body associated protein)
- AMH (anti-Mullerian hormone)
- CD163 (CD163 molecule)
- LAMB4 (laminin subunit beta 4)
- EED (embryonic ectoderm development)
- ATN1 (atrophin 1)
- CORO1A (coronin 1A)
- AP2S1 (adaptor related protein complex 2 subunit sigma 1)
- DDX19A (DEAD-box helicase 19A)
- LDAH (lipid droplet associated hydrolase)
- ADD1 (adducin 1)
- NOP14-AS1 (NOP14 antisense RNA 1)
- ATP2A3 (ATPase sarcoplasmic/endoplasmic reticulum Ca2+ transporting 3)
- CYLD (CYLD lysine 63 deubiquitinase)
- CCND2 (cyclin D2)
- NTRK2 (neurotrophic receptor tyrosine kinase 2)
- DOCK9 (dedicator of cytokinesis 9)
- BTBD7 (BTB domain containing 7)
- IGFBP1 (insulin like growth factor binding protein 1)
- NRIP3 (nuclear receptor interacting protein 3)
- BDH2 (3-hydroxybutyrate dehydrogenase 2)
- NRIP2 (nuclear receptor interacting protein 2)
